Organism: Homo sapiens
Source: Harmonizome dataset LINCS L1000 CMAP Signatures of Differentially Expressed Genes for Small Molecules
Set type: small molecule perturbation
Association: gene-small molecule associations by differential expression of gene following small molecule perturbation
Measurement: gene expression by L1000 assay

Increased expression (26):
- 1060P11.3
- ADGRG6 (adhesion G protein-coupled receptor G6)
- AREG (amphiregulin)
- CDH1 (cadherin 1)
- DCUN1D4 (defective in cullin neddylation 1 domain containing 4)
- DDC (dopa decarboxylase)
- EREG (epiregulin)
- FGFR2 (fibroblast growth factor receptor 2)
- GPR37 (G protein-coupled receptor 37)
- IER5 (immediate early response 5)
- IGFBP1 (insulin like growth factor binding protein 1)
- IL1R2 (interleukin 1 receptor type 2)
- INHBB (inhibin subunit beta B)
- JAG1 (jagged canonical Notch ligand 1)
- MLF1 (myeloid leukemia factor 1)
- MUC5B (mucin 5B, oligomeric mucus/gel-forming)
- NEBL (nebulette)
- PLAAT3 (phospholipase A and acyltransferase 3)
- PXMP2 (peroxisomal membrane protein 2)
- RET (ret proto-oncogene)
- SCCPDH (saccharopine dehydrogenase (putative))
- SCGB2A2 (secretoglobin family 2A member 2)
- TBX2 (T-box transcription factor 2)
- TUBB2B (tubulin beta 2B class IIb)
- UGT2B17 (UDP glucuronosyltransferase family 2 member B17)
- UGT2B28 (UDP glucuronosyltransferase family 2 member B28)

Decreased expression (25):
- CD44 (CD44 molecule (IN blood group))
- EHD3 (EH domain containing 3)
- FKBP11 (FKBP prolyl isomerase 11)
- FLRT2 (fibronectin leucine rich transmembrane protein 2)
- GZMA (granzyme A)
- H2AZ2 (H2A.Z variant histone 2)
- IFRD2 (interferon related developmental regulator 2)
- IGF1 (insulin like growth factor 1)
- ITGA6 (integrin subunit alpha 6)
- KRT13 (keratin 13)
- LTBP2 (latent transforming growth factor beta binding protein 2)
- LYZ (lysozyme)
- ME3 (malic enzyme 3)
- MINDY1 (MINDY lysine 48 deubiquitinase 1)
- NOX4 (NADPH oxidase 4)
- PAM (peptidylglycine alpha-amidating monooxygenase)
- PMM2 (phosphomannomutase 2)
- RAI14 (retinoic acid induced 14)
- RGCC (regulator of cell cycle)
- RGS5 (regulator of G protein signaling 5)
- SFRP4 (secreted frizzled related protein 4)
- SGK1 (serum/glucocorticoid regulated kinase 1)
- SPOCK1 (SPARC (osteonectin), cwcv and kazal like domains proteoglycan 1)
- VDAC1 (voltage dependent anion channel 1)
- VWF (von Willebrand factor)

Set: BRD-K88560311_rucaparib_HCC515_24_h_3.33_um
